# A549 INO-1001 10UM 24H

Organism: Homo sapiens
Source: Enrichr library Sciplex Drug Perturbation Signatures 2025
Set type: genes differentially expressed after treatment with a drug or compound
Resource: https://jaspar.elixir.no/

Up-regulated or higher (498):
PKM, GSK3B, ALG12, PRDX5, RANBP2, DGKG, LRRK2, CANX, RBM28, ABTB2, PGP, MAP7, SPC25, GNG12, CACNB4, NVL, ANKRD11, GPC6, FERMT2, CNIH4, NDUFA13, ZNF43, MKI67, ALG8, TRAM1,
GPX2, SS18, PLCXD3, PPFIBP2, TAGLN2, TUBB, RNF214, JUP, NPAS2, MYLK, AFTPH, REV3L, ALDH3A1, SUPT16H, EIF5AL1, COPB2, ELOVL1, CNTLN, GOLGA4, FTH1, LASP1, VCP, YTHDC1, RHOT1, FXYD2,
FLII, SPTAN1, MIPOL1, ASAP1, CLOCK, TOR1AIP1, PLEKHA8, TCF12, GCNT2, TAOK3, PPP2R5E, H2AZ1, ADAM10, PTPN11, HSP90AA1, POTEF, PPM1G, PCSK5, S100A10, STAM2, RABL6, LRPAP1, AKR1B1, NAA25, DSPP,
RRM1, DCTN1, TMX1, SUPT20H, LARP4B, ACIN1, RTN3, POLA1, TMSB10, EIF3H, GALNT18, NUBPL, NSMCE4A, LRRFIP1, CIP2A, CSNK2A2, CCDC47, SHCBP1, MRPS18B, TAPT1, CNNM1, SHKBP1, RACK1, ALCAM, DLGAP4,
FRK, SLC27A4, EMP2, DDX56, SLC35F3, RFX7, VIRMA, CUL1, DDRGK1, RNF7, ABCC1, PSMD7, RARB, MLLT3, TRIM25, PLCB1, ATP5F1B, BRD4, BIRC5, CTNND1, TNPO1, DMXL2, TRAP1, MYH14, TRAK1,
ARHGAP21, VIM, CAPN2, KRT18, SEC63, IMMP2L, TPX2, PRRC2B, PCBP2, DSTN, METTL15, MTCH2, ABCC4, CAPNS1, INVS, CAPRIN1, COPA, NCOR1, ENO1, NFATC3, SPCS3, CDCA2, FAF1, TMEM117, CAPN7,
SON, CTCF, CHD6, MGAT5, RPS16, ARHGAP18, MLEC, POLK, LPP, ADGRL2, FOXRED1, ORC4, RTN4, ZFX, GABRB3, PRKAR1A, GLG1, ASPM, MCM6, DLG5, BRI3BP, RBM15, KDELR1, RSPO3, UBE2M,
PNPT1, ASXL2, WDR70, G6PC3, COQ2, NPM1, EEF2, MMS22L, ACTG1, NPRL3, COL5A2, CRTC3, EPS15, CALR, CDH2, TMEM147, THOC2, EIF4G2, IGFBP6, MRTO4, NQO1, ATXN10, RNF130, SGMS1, MRPL1,
CLIC1, RTTN, EIF3D, LBR, ENAH, RBL1, ALDH1A1, SNX5, RUSF1, PHF20L1, GEN1, GCLC, CEACAM6, BUD23, ATXN2, EREG, EIF3I, C1QBP, SUGP2, PARG, SMIM44, CRLS1, TKT, EGFL7, LHFPL2,
PRRC2C, FAT1, MAP2K1, FAM222B, ARHGAP17, RPL15, ANKRD40, CHCHD2, DDX17, CD81, GBE1, NFIB, RFX2, IL6ST, INO80D, PON2, RAB10, NUDT5, RUSC2, COMMD1, GPATCH2, CDK6, UIMC1, EYA4, SUPT6H,
GALNT10, INTS11, SAMD1, ANXA1, EGFR, SQLE, UBL4A, TNKS2, ARL4C, WWC3, YWHAB, FBN2, HCFC1, BRCA1, ZZZ3, ZC3H3, SCAF8, GRIN2B, TM4SF20, KARS1, TMPO, NCLN, LRP10, ANXA2, SCAF11,
SMOX, HUWE1, CDK19, IKBIP, PRKDC, WAC, PHIP, ZBTB38, OSBPL10, NUB1, BMPR2, MAP1B, HRNR, HNRNPU, YEATS2, HSPA8, SUCLA2, CCDC14, KRT81, ATAD2, SEC61G, BAZ1B, SEC13, AQR, NOP56,
TK1, SFXN1, GRAMD1B, ROCK2, CPSF7, ZC3HAV1, ATP6V1A, NRCAM, FAM120A, NRIP1, DHX29, GPC1, H3-3B, SRPK1, SLC7A5, H4C3, NRG4, SINHCAF, UBASH3B, SKIC3, MEGF9, EXOSC5, TCERG1, LDHA, NAP1L4,
EIF5, SLC25A15, AGO2, GGA2, PHGDH, KPNB1, FANCM, HMGB1, ITGAV, UGDH, ATRX, BUD31, CEMIP2, GPR39, UTP20, IGFBP4, CST3, NMRAL1, GCLM, NEDD8, OPHN1, TM9SF3, PFN1, TMSB4X, CCT7,
DBI, FLNA, MELTF, OGFOD1, IMMT, ID3, NCOA2, HSD17B11, DST, MYO10, TRIM56, FOXJ3, B4GALT4, DCBLD2, BRIP1, RPL12, RPL7A, TIMD4, SYNGR2, SCD, LIN9, DCDC1, NFX1, SLC12A2, SRSF7,
REPS1, KIF5B, RPLP1, ERLIN1, ITM2B, KRT7, AKAP9, MAP4, REEP3, SERBP1, SCAMP3, AKR1B10, S100A6, HLCS, HSPBP1, LTBR, HSPH1, AKR1C3, CPLX2, UBR4, ATP1B1, IREB2, DENND5A, PRC1, MYL6,
CKAP4, HACD2, CD151, SPTBN1, KANK1, HMGA1, ZFHX3, ACSL3, NOTCH3, NLK, STAU1, ALDH7A1, APRT, DCP2, EFNA5, ZNF652, USP33, RPS23, TUFM, ITPR2, MCM4, TBCA, CTSD, CUEDC1, S100A11,
NUP62, TGFBR3, CHD8, CMTM7, ACTN4, BICD1, TOP2A, CLUH, FBXW7, ADAM17, MORC4, BIRC6, SYTL2, MAP2K4, GPRIN3, TEAD1, CAVIN1, TOM1L1, CAMK2D, DERA, SLTM, PDE3B, TMED10, IGSF1, PPP1R9A,
SFXN5, GPBP1, MAF1, BRD2, SRRM1, AURKA, CD63, MACROH2A1, PRG2, MACF1, TUBB4B, SETD5, RPS24, GAPDH, AHSA1, GPAA1, MPRIP, RPL13A, EIF3B, SENP7, EIF5B, GRB2, ZNF407, PSMB2, TTLL4,
ANAPC1, ERBB2, DTL, GLS2, NBAS, DICER1, THSD7A, ADD1, HM13, PTMS, RPS3, AHI1, KRT8, EPHX1, ARHGAP11B, CTSL, NDUFAF2, MAGT1, CEP128, TNKS, HSF1, NUP160, CFLAR

Down-regulated or lower (500):
P2RX4, PMEPA1, CCDC88A, ANK3, MIA3, LRP6, RB1, BCL11B, FBXL17, SIN3A, FAM13A, LAPTM4B, BAZ2B, ZNF292, RREB1, RBL2, SLC30A6, RPS17, RERE, SLC1A5, ATF6, MYO1E, ERRFI1, DOCK5, EPB41L1,
CDC27, FTL, NOSTRIN, ZFAND6, DENND1A, KMT5B, RPL28, CNTNAP3B, ITGB5, TMEM51, KCNT2, SLC22A23, RNF115, EIF2AK2, RIOK3, FHIT, ARSD, B4GALT1, PAPPA, HOXB3, GPRC5A, TMEM164, TIGAR, SMAD3, SLC39A11,
EXOC4, TANC1, FBXO42, TUBGCP5, FNDC3B, CAMK1D, NTRK3, WRN, TP53BP1, RPS27L, TBL1XR1, FGD6, TRIM37, PCSK6, ZBTB20, RHPN2, KLF13, SMU1, GPHN, CYB5B, MTUS1, BLVRA, ATP2A2, TTLL10, NFE2L2,
NCOA3, MARF1, SOCS4, CEP112, NBEAL1, MED12, C5, SETDB1, PLEKHA6, SVIL, TAOK1, KATNIP, TRIP12, SLC2A3, BMERB1, MDM2, MLPH, DNM2, ABCC3, RNF13, ZNF146, SLC23A1, GPATCH8, CNPY2, DNAAF9,
SOAT1, NAA50, ERC1, PCDH9, RAPH1, ARHGAP32, CLIP1, TNFRSF10B, WSB1, SPNS1, NOP58, SND1, ST8SIA4, ARL8B, AKR1C2, P4HB, ATE1, TAX1BP1, ZFR, SEC61A1, IBTK, SQSTM1, KHDRBS1, RPS21, CHGB,
PGM2L1, PRICKLE2, BMPR1B, GRN, CERS6, NHS, MAML3, ZC3H12C, PATJ, NAMPT, MGST1, MBTD1, POLR3C, RBMS1, SLC20A2, DNAJC11, FAM13B, LARP1, ENOSF1, WDR12, AGR2, PTPRJ, ELMO1, RAP1B, DLGAP3,
DYNC1H1, UBE2H, SRGAP2, UBAP1, PDE8A, NT5C2, TSLIG1, ADGRG6, PER2, LOC112694756, HSD17B14, LAMA5, TTC28, CEP192, CTDSPL2, SPG11, KAT6B, PAWR, MDH1, TFPI, PPP1R12A, FN1, RPS4X, RNF213, PDZD8,
NR6A1, LSM14A, DNAJC7, HIBADH, EFTUD2, RNF103-CHMP3, RIN2, SDCCAG8, CTNNA1, ATXN7L1, SPAG9, ASXL1, PHYKPL, TANGO6, NKTR, RHEB, COG7, PPP6R3, FYCO1, CRIM1, CLIP2, LGR4, FRYL, FCGBP, OSBPL9,
BRWD3, MLLT10, PAK4, TPM4, MAGED1, CLIP4, TBC1D8, UBE2R2, PTEN, LPGAT1, UBE2E2, ECPAS, CEBPZ, MRPS35, UBE2S, MZF1, TXN2, PLD3, PDE10A, SEPTIN9, RAB22A, MSI2, RBM33, MUC5B, RICTOR,
ARHGEF2, SMG6, TLK2, FAM107B, HGD, UBE2D3, TNRC6B, MAST2, CMTM8, SLIT3, PLEC, CSTPP1, TOP3A, PARD3B, DYNC1LI2, CDK8, PPP3CA, UNC5D, RAB6A, GNAQ, SERPINA2, INTS7, CMSS1, ARIH1, AVL9,
ZNRF3, HP1BP3, RPS14, HOMER2, PDE4D, TULP3, PLCB4, TAF15, ZBTB1, POU2F1, SMOC1, HEATR5B, FUS, PLIN4, GPCPD1, PTGR1, SETD2, SYT1, EHBP1, CHD7, DTD1, UNC13B, TSTD2, GGNBP2, SLC38A6,
ZSWIM6, SEC24A, ITPRIPL2, CLMN, ANKRD17, CYRIB, SRC, MTA3, AKAP12, ZDHHC13, PACS1, WARS1, RALGAPA2, FBXL20, SYNCRIP, STK24, SRGAP1, SYNE2, MRPL13, MYO1D, ATRN, TRNAU1AP, NCOA7, RSPRY1, MICU1,
HERC4, DIAPH2, COL4A5, CLDN2, HSPA9, PDE7B, PLCH1, HEATR1, CHD9, RHOBTB1, NRP1, GSR, RPS6, USP36, POGZ, IARS1, PRKCA, KIF13A, SRP68, LIMD1, APPL1, PPIG, WIPI2, CEACAM1, WDR72,
OLA1, ASCC3, ZNRF1, CPSF6, MAP4K4, POC1B, FANCC, ITGA6, KHDC4, EXT1, CFH, RPS11, CLU, PRELID2, IGF1R, KIF2A, SHTN1, SSH2, RAB1A, MAP3K14, RNF149, ATP1A4, AFG2A, ZNF518A, PRSS23,
PDE3A, FOXK1, ERO1B, GRAMD1A, NCKAP1, CLTA, RBFOX3, SIK3, TNRC18, SPATS2L, DENND5B, FOSL1, CD55, SYT13, LRCH3, SHPRH, CACNA1D, KANTR, CHLSN, RPL23, LARP1B, TBCE, PARP4, P3H4, LITAF,
RAB11FIP3, BPTF, B4GALT5, AAK1, SECISBP2, ETV6, SRPK2, TMOD3, WWC1, UBR3, PPIB, MTCL1, SCAP, RARS1, ASCC1, ATXN1, ELF2, SPG7, PITPNC1, OGA, NINL, YWHAQ, UBAP2L, FADS2, IGFBP3,
PELI2, IL13RA1, SMARCC1, LTBP1, NFAT5, DPP8, CDC42EP4, FTO, MAP2K5, CA12, DPY30, SRSF11, PLIN3, ACBD6, CUX1, WAPL, DNAAF5, BABAM2, CSGALNACT1, TRPM7, CLTC, CP, RNF19A, PCNX2, GOLGB1,
GLIS3, ARHGAP26, RANBP10, CALD1, DENND4A, POLR2A, INSR, PRKCSH, COMMD10, TCF7L2, STAT3, BCAS3, SCMH1, BCL2L13, TASOR2, RPS5, KYNU, SLC38A2, PAQR5, ITSN2, PSMD14, BICC1, PAPSS2, WWP2, PNKP,
SEC24D, CLASP2, KIFC3, DNMT3A, SPATS2, PTPN2, NUMB, GNPDA1, TLK1, VCAN, SERINC5, CALU, NEMF, FZR1, SENP6, ARID1B, ARHGAP24, FCHO2, SPRED2, ELP4, ABL1, PHLPP1, TBX18, ANKRD27, ETFA,
TMEM181, DARS1, RNF216, NUP210, ANTXR1, SHANK2, MUC5AC, EZR, ITGA3, UBE4B, PTPRM, MFF, ANAPC16, VMP1, RORA, MYO9A, SENP5, HIP1, BSG, PHACTR4, MAGI2, APTX, KLF5, MBD5, SMARCA1
